Organism: Homo sapiens
Source: Harmonizome dataset LINCS L1000 CMAP Chemical Perturbation Consensus Signatures
Set type: small molecule perturbation
Association: gene-small molecule associations by differential expression of gene following small molecule perturbation
Measurement: gene expression by L1000 assay

Increased expression (52):
SLC52A1, ADH7, ALG12, CCDC86, IFI16, GNAI1, KRT24, NAGPA, VNN1, PIK3C3, OPRK1, GFOD2, SOX1, FNDC11, STEAP1B, GAB1, DIPK1A, IGF2BP3, SMC6, IRF1, TBL2, FOXK2, ZNF816, PSCA, OR7E14P,
MYLIP, MAGEA10, PEX19, STAMBPL1, HOXB6, XRCC3, NVL, SHB, SMAGP, IFT140, PRPSAP1, CGREF1, TNFSF4, OMG, LGALS2, IFNA2, YEATS2, RNASE6, AKAP5, TPTE, MAGEA3, ASPSCR1, GAGE1, RPL13A, PXDC1,
CD1D, MUC4

Decreased expression (41):
CHMP4A, NGRN, PLSCR3, CRK, MAST2, TREM1, RNH1, UBXN2B, BMP1, CCL18, MCOLN1, COX6A2, PRC1, POLG, MAEA, SMARCD3, COMMD4, MAPKAPK3, ATMIN, GATM, MYOT, GOLGA2, RABGAP1, MSH6, DPF3,
VEZT, PLIN4, EIF3I, TM2D3, NRG2, NEDD8, CDH2, ROR1, LYVE1, MYO1C, CDC42, NDUFAF1, CHSY1, NFIB, SRSF5, DIRAS3

Set: BRD-K82483257
